Organism: Homo sapiens
Source: Enrichr library LINCS L1000 Chem Pert
Set type: genes differentially expressed after treatment with a drug or compound
Resource: https://clue.io/

Up-regulated or higher (148):
- ABI2 (abl interactor 2)
- ABL1 (ABL proto-oncogene 1, non-receptor tyrosine kinase)
- ACTR1A (actin related protein 1A)
- ADAP1 (ArfGAP with dual PH domains 1)
- ADCY9 (adenylate cyclase 9)
- ALOX5AP (arachidonate 5-lipoxygenase activating protein)
- ANAPC5 (anaphase promoting complex subunit 5)
- ANXA2P1 (annexin A2 pseudogene 1)
- ANXA2P2 (annexin A2 pseudogene 2)
- APMAP (adipocyte plasma membrane associated protein)
- AQP4 (aquaporin 4)
- ARHGAP28 (Rho GTPase activating protein 28)
- ASB4 (ankyrin repeat and SOCS box containing 4)
- ASMT (acetylserotonin O-methyltransferase)
- ATP2B3 (ATPase plasma membrane Ca2+ transporting 3)
- ATXN1 (ataxin 1)
- BATF (basic leucine zipper ATF-like transcription factor)
- BMP3 (bone morphogenetic protein 3)
- BTF3P11 (basic transcription factor 3 pseudogene 11)
- C11orf58 (chromosome 11 open reading frame 58)
- CA12 (carbonic anhydrase 12)
- CA3 (carbonic anhydrase 3)
- CACNA1D (calcium voltage-gated channel subunit alpha1 D)
- CALCRL (calcitonin receptor like receptor)
- CALD1 (caldesmon 1)
- CAPN10 (calpain 10)
- CAPN9 (calpain 9)
- CASP10 (caspase 10)
- CASP6 (caspase 6)
- CASQ2 (calsequestrin 2)
- CBFA2T2 (CBFA2/RUNX1 partner transcriptional co-repressor 2)
- CBLL1 (Cbl proto-oncogene like 1)
- CCHCR1 (coiled-coil alpha-helical rod protein 1)
- CDC14B (cell division cycle 14B)
- CDH3 (cadherin 3)
- CDKN2A (cyclin dependent kinase inhibitor 2A)
- CDS2 (CDP-diacylglycerol synthase 2)
- CEBPD (CCAAT enhancer binding protein delta)
- CEP135 (centrosomal protein 135)
- CFAP45 (cilia and flagella associated protein 45)
- CGA (glycoprotein hormones, alpha polypeptide)
- CHRDL1 (chordin like 1)
- CHRND (cholinergic receptor nicotinic delta subunit)
- CIZ1 (CDKN1A interacting zinc finger protein 1)
- CLASP2 (cytoplasmic linker associated protein 2)
- CLCN7 (Cl-/H+ antiporter 7)
- CLEC4A (C-type lectin domain family 4 member A)
- CLPX (caseinolytic mitochondrial matrix peptidase chaperone subunit X)
- CLTA (clathrin light chain A)
- COL6A3 (collagen type VI alpha 3 chain)
- COPS8 (COP9 signalosome subunit 8)
- CRKL (CRK like proto-oncogene, adaptor protein)
- CROCCP3 (CROCC pseudogene 3)
- CTRB2 (chymotrypsinogen B2)
- CUL5 (cullin 5)
- DBP (D-box binding PAR bZIP transcription factor)
- DGCR6L (DiGeorge syndrome critical region gene 6 like)
- DLGAP4 (DLG associated protein 4)
- DNAJA2 (DnaJ heat shock protein family (Hsp40) member A2)
- DRD1 (dopamine receptor D1)
- DSG2 (desmoglein 2)
- DSTNP2 (DSTN pseudogene 2)
- DTL (denticleless E3 ubiquitin protein ligase adapter)
- DTX2 (deltex E3 ubiquitin ligase 2)
- EDA (ectodysplasin A)
- EGFR (epidermal growth factor receptor)
- EI24 (EI24 autophagy associated transmembrane protein)
- EIF4G3 (eukaryotic translation initiation factor 4 gamma 3)
- ELP4 (elongator acetyltransferase complex subunit 4)
- ENPP1 (ectonucleotide pyrophosphatase/phosphodiesterase 1)
- EP400 (E1A binding protein p400)
- EPOR (erythropoietin receptor)
- ETV2 (ETS variant transcription factor 2)
- EYA2 (EYA transcriptional coactivator and phosphatase 2)
- FBXO11 (F-box protein 11)
- FOXM1 (forkhead box M1)
- FRMPD1 (FERM and PDZ domain containing 1)
- FRS2 (fibroblast growth factor receptor substrate 2)
- FRZB (frizzled related protein)
- FZD9 (frizzled class receptor 9)
- GAR1 (GAR1 ribonucleoprotein)
- GINS2 (GINS complex subunit 2)
- GNB5 (G protein subunit beta 5)
- GNL3L (G protein nucleolar 3 like)
- GOLGA1 (golgin A1)
- GPER1 (G protein-coupled estrogen receptor 1)
- GPR161 (G protein-coupled receptor 161)
- GRM7 (glutamate metabotropic receptor 7)
- H2BC8 (H2B clustered histone 8)
- H3C3 (H3 clustered histone 3)
- HEG1 (heart development protein with EGF like domains 1)
- HES2 (hes family bHLH transcription factor 2)
- HIC2 (HIC ZBTB transcriptional repressor 2)
- HIGD1B (HIG1 hypoxia inducible domain family member 1B)
- HLA-DRA (major histocompatibility complex, class II, DR alpha)
- HOXC10 (homeobox C10)
- HS2ST1 (heparan sulfate 2-O-sulfotransferase 1)
- HUS1 (HUS1 checkpoint clamp component)
- IGHM (immunoglobulin heavy constant mu)
- IGSF3 (immunoglobulin superfamily member 3)
- IL16 (interleukin 16)
- IPPK (inositol-pentakisphosphate 2-kinase)
- ITGA8 (integrin subunit alpha 8)
- ITGAE (integrin subunit alpha E)
- JUN (Jun proto-oncogene, AP-1 transcription factor subunit)
- KLHL27 (kelch like family member 27)
- LMO4 (LIM domain only 4)
- LOC644450
- MAPKBP1 (mitogen-activated protein kinase binding protein 1)
- MOG (myelin oligodendrocyte glycoprotein)
- MYDGF (myeloid derived growth factor)
- NAXD (NAD(P)HX dehydratase)
- NOL3 (nucleolar protein 3)
- NOTCH1 (notch receptor 1)
- NPRL3 (NPR3 like, GATOR1 complex subunit)
- NR0B1 (nuclear receptor subfamily 0 group B member 1)
- NR0B2 (nuclear receptor subfamily 0 group B member 2)
- NRF1 (nuclear respiratory factor 1)
- NSUN6 (NOP2/Sun RNA methyltransferase 6)
- OR10J1 (olfactory receptor family 10 subfamily J member 1)
- P2RY13 (purinergic receptor P2Y13)
- PCNX4 (pecanex 4)
- PLA2G2E (phospholipase A2 group IIE)
- PMAIP1 (phorbol-12-myristate-13-acetate-induced protein 1)
- PMS2P1 (PMS1 homolog 2, mismatch repair system component pseudogene 1)
- PNP (purine nucleoside phosphorylase)
- PPP1R14D (protein phosphatase 1 regulatory inhibitor subunit 14D)
- PTK2B (protein tyrosine kinase 2 beta)
- RAD50 (RAD50 double strand break repair protein)
- RASGRF1 (Ras protein specific guanine nucleotide releasing factor 1)
- RENBP (renin binding protein)
- RETREG2 (reticulophagy regulator family member 2)
- SCCPDH (saccharopine dehydrogenase (putative))
- SLC27A3 (solute carrier family 27 member 3)
- SMC1A (structural maintenance of chromosomes 1A)
- STK10 (serine/threonine kinase 10)
- TAF1A (TATA-box binding protein associated factor, RNA polymerase I subunit A)
- TBC1D1 (TBC1 domain family member 1)
- TBC1D31 (TBC1 domain family member 31)
- TM4SF1 (transmembrane 4 L six family member 1)
- TMEM230 (transmembrane protein 230)
- TRIM13 (tripartite motif containing 13)
- TRIM2 (tripartite motif containing 2)
- UBL4A (ubiquitin like 4A)
- WHRN (whirlin)
- WIPF2 (WAS/WASL interacting protein family member 2)
- WSB1 (WD repeat and SOCS box containing 1)
- ZNF451 (zinc finger protein 451)

Down-regulated or lower (158):
ALOX12 XBP1 PSME2 ARL4A DDX19A HES1 CDKL5 ZMIZ1 APOA1 BSPRY DNAL4 GK FAM149B1 DEGS1 ASNS ANXA11 TIMM17B DPAGT1 PPWD1 MRPS2 CTTN AURKA PLEKHH3 CBS HDC
GNB3 BICD2 GPX7 FUBP1 GUCY1A2 ERI2 ATP6V1D HFE DFFB H2AC4 HDAC6 GPER1 GMIP LSR ASIC2 ARL3 DDX28 RFX5 ANKRD12 LINC01565 BACH1 ARL2 GGTLC2 ARHGAP26 EML3
PPP1R13B ATP8B4 MTNAP1 SLC37A4 EED STAT5B CBLB COBLL1 CAD DCAKD GRK6 DNAH9 EPHB1 EIF4EBP1 RPN1 GP9 FOLH1 IMPG1 ANO2 HOXC4 CDC16 LAGE3 TIMM9 CDC27 FKBP14
PTPRC PAFAH1B3 ALOX12B FAM50A H2AC6 BZW1 GIP DAXX ATP2A3 KIF14 CENPC DRAM1 COMT BID E2F3 CACYBP FXYD3 GRM2 DSCC1 IL1B E2F4 AIMP2 TNIP1 H2AC8 GATA3
COL5A1 SPR CDH18 ARMCX6 YJU2 INTS15 ARL1 JMJD6 HMGCR GABRG2 IL27RA TFDP1 CHD9 FRAT2 ARFRP1 CNOT4 CLTC AMD1 AAK1 ASB1 CARMIL1 PIP4K2B GTPBP4 AMBRA1 FAM215A
COL11A2 ADAM23 BOP1 CIAO3 ATG4B ADGRE3 CPNE6 DDOST AMH HLA-DMA ANO1 APP TRAM2 PTGDR2 SH3BP5 GNAS CHRNA4 C7 DBN1 GRIA3 UBE3C ADGRA2 HMGCS1 CHMP1B IKBKE
HNRNPC SACK1E TSLIG2 GAS7 PRKACA EGFR ARFGEF2 ALAD

Gene set: CPC004 HCC515 24H-bibx 1382 dihydrochloride-10.0
